CPD001 PC3 24H-pioglitazone hydrochloride-10.0
Homo sapiens, Enrichr library LINCS L1000 Chem Pert

Set type: genes differentially expressed after treatment with a drug or compound
Resource: https://clue.io/

Up-regulated or higher (38):
- HERC6 (HECT and RLD domain containing E3 ubiquitin protein ligase family member 6)
- RRAGA (Ras related GTP binding A)
- BLCAP (BLCAP apoptosis inducing factor)
- PTK2B (protein tyrosine kinase 2 beta)
- CYP51A1 (cytochrome P450 family 51 subfamily A member 1)
- DLG3 (discs large MAGUK scaffold protein 3)
- HK1 (hexokinase 1)
- CFLAR (CASP8 and FADD like apoptosis regulator)
- ATG9A (autophagy related 9A)
- IGHM (immunoglobulin heavy constant mu)
- SLC14A2 (solute carrier family 14 member 2)
- PLCB3 (phospholipase C beta 3)
- BTF3P11 (basic transcription factor 3 pseudogene 11)
- NNT (nicotinamide nucleotide transhydrogenase)
- APBA1 (amyloid beta precursor protein binding family A member 1)
- APOE (apolipoprotein E)
- KHDRBS3 (KH RNA binding domain containing, signal transduction associated 3)
- LIMCH1 (LIM and calponin homology domains 1)
- KAT7 (lysine acetyltransferase 7)
- ALDH3B1 (aldehyde dehydrogenase 3 family member B1)
- NGRN (neugrin, neurite outgrowth associated)
- RAB27A (RAB27A, member RAS oncogene family)
- ATF1 (activating transcription factor 1)
- PPP1R17 (protein phosphatase 1 regulatory subunit 17)
- VAV3 (vav guanine nucleotide exchange factor 3)
- HNRNPH3 (heterogeneous nuclear ribonucleoprotein H3)
- TBC1D1 (TBC1 domain family member 1)
- PRY (PTPN13 like Y-linked)
- CRY2 (cryptochrome circadian regulator 2)
- GNMT (glycine N-methyltransferase)
- INPP4B (inositol polyphosphate-4-phosphatase type II B)
- FBXW10B (F-box and WD repeat domain containing 10B)
- NFATC3 (nuclear factor of activated T cells 3)
- AP1M2 (adaptor related protein complex 1 subunit mu 2)
- CTRB2 (chymotrypsinogen B2)
- HOMER2 (homer scaffold protein 2)
- CRTC3 (CREB regulated transcription coactivator 3)
- ZNF329 (zinc finger protein 329)

Down-regulated or lower (34):
- HAVCR1 (hepatitis A virus cellular receptor 1)
- LSM14A (LSM14A mRNA processing body assembly factor)
- CHML (CHM like Rab escort protein)
- GNPAT (glyceronephosphate O-acyltransferase)
- CCNC (cyclin C)
- ADAP2 (ArfGAP with dual PH domains 2)
- AURKA (aurora kinase A)
- NOP14-AS1 (NOP14 antisense RNA 1)
- FOXG1 (forkhead box G1)
- CIB2 (calcium and integrin binding family member 2)
- APOC1 (apolipoprotein C1)
- AMIGO2 (adhesion molecule with Ig like domain 2)
- POP4 (POP4 ribonuclease P/MRP subunit)
- ENOPH1 (enolase-phosphatase 1)
- CAMSAP1 (calmodulin regulated spectrin associated protein 1)
- MLEC (malectin)
- ANXA9 (annexin A9)
- CYP2E1 (cytochrome P450 family 2 subfamily E member 1)
- PLEKHM1 (pleckstrin homology and RUN domain containing M1)
- BCL10 (BCL10 immune signaling adaptor)
- BBIP1 (BBSome interacting protein 1)
- ACKR4 (atypical chemokine receptor 4)
- DTNA (dystrobrevin alpha)
- KLHL27 (kelch like family member 27)
- IPPK (inositol-pentakisphosphate 2-kinase)
- ABCA6 (ATP binding cassette subfamily A member 6)
- SLC25A16 (solute carrier family 25 member 16)
- PLA2G2E (phospholipase A2 group IIE)
- CACNB2 (calcium voltage-gated channel auxiliary subunit beta 2)
- CAT (catalase)
- ASCC3 (activating signal cointegrator 1 complex subunit 3)
- CASP10 (caspase 10)
- ABCA5 (ATP binding cassette subfamily A member 5)
- AKR1C1 (aldo-keto reductase family 1 member C1)
